Set: CRCGN016_MCF10A.TP53.M_24H:N16
Species: Homo sapiens
Database: Harmonizome dataset Carcinogenome Chemical Perturbation Carcinogenicity Signatures
Description: vinylidene chloride 105.29 um perturbation at 24 h in MCF10A.TP53.M (Carcinogenome)
Set type: small molecule perturbation
Association: gene-small molecule perturbation associations by differential expression of gene following small molecule perturbation
Measurement: gene expression by L1000 assay

Increased expression (7):
- SNAP25 (synaptosome associated protein 25)
- ST6GALNAC2 (ST6 N-acetylgalactosaminide alpha-2,6-sialyltransferase 2)
- SLC37A4 (solute carrier family 37 member 4)
- NSG2 (neuronal vesicle trafficking associated 2)
- SNAP91 (synaptosome associated protein 91)
- SYT1 (synaptotagmin 1)
- STMN2 (stathmin 2)

Decreased expression (6):
UBE3C, PPIC, SGK1, PLP2, MRPS2, S100A8
